# TBCCD1

Organism: Homo sapiens
Source: Harmonizome dataset CM4AI KOLF21J CRISPRi Gene Perturbation Atlas
Set type: gene perturbation
Association: gene-gene perturbation associations by differential expression of gene A following perturbation of gene B
Measurement: gene expression by RNA-seq

TBCC domain containing 1.  (NCBI Entrez Gene Database, 55171)

Increased expression (316):
ZNF660-ZNF197, CCL5, C8orf89, CFAP53, LCP1, PDE7B, SERPINE1, TUBB1, A1CF, IL16, SERPINE3, CXCL16, STYK1, ADGRE3, HSPB9, FOSB, PLIN1, CPO, ZAN, OR2T8, IRF5, KIAA2012, PTGFR, CD22, ZNF556,
LMX1A, PLA2G2C, DLL4, KCTD11, SLC39A12, ZDHHC15, ATOH8, MMP28, IGFL3, MUC20, CTRC, PDE1B, GJA4, TMPRSS11A, SLC6A18, ENPP6, ABCC9, CFAP74, PDE6C, PARP3, FOXR1, ENAM, FAM180B, HES2, CYP2E1,
RLN3, TM4SF1, NPSR1, C6orf58, LRG1, UBE2C, TUBB8, TLX1, RFPL3, GABRA4, SSTR3, GPR20, ARHGAP30, CYP3A4, TMEM151A, SH2D6, EFNA3, DYNC1H1, TNFSF14, AZGP1, SLCO1B1, KCNJ9, TRPV6, KCNJ4, RALGAPA2,
DRC5, ELOVL3, TMIGD1, C20orf202, SLC2A5, RSPH4A, ANO3, ABCC11, IQCF1, ADRB1, ASB4, RDH8, TSPAN1, RTL1, TBX10, MGAM, SOHLH1, CIMIP4, ERLN, DEFB109B, FYB2, LY6L, SEPTIN12, DNAAF6, H2BW2,
PLAAT4, DERPC, H3-5, H1-6, ALDOB, ROPN1B, LAMA4, ABCA9, ZNF575, OR11A1, ACP6, LRIT3, CATSPERD, OR51B2, C5orf52, TFPI, PCDHB10, PCDHB12, REG4, PCDHA2, SLC35D3, DDX47, FAM162A, IL5, PRDM6,
MS4A3, CCDC42, LRRC73, HAL, PACSIN3, TAS1R1, ZYX, ALG10B, SAA4, TCF20, SPDYC, SH3TC2, TPTE, DDX43, GSC2, LRCOL1, NACA2, CCDC154, DLX5, KCNK4, CH25H, DMRT2, HTR1B, TG, OCM,
PCDHGB4, APBA2, TBC1D10C, TMIGD2, FZD1, CLEC1A, TRIM7, AQP8, PSG7, IDI2, PGR, GABRD, HS3ST6, SOWAHA, CALR3, CLIC5, NANOGNB, GLOD5, ADAMDEC1, DUOX2, POU1F1, WFDC6, GABRR1, PLET1, CPA3,
TCP11X1, CGB7, C2CD4D, BTNL2, TBX1, SPATA9, CTF1, CERS5, KCNN4, CST1, LMOD2, SCGB1D4, TNR, GRK7, NPBWR1, LGALS14, CYP2C19, OXER1, TAS2R46, POU5F2, MSANTD4, LRRN4, RNF175, NFXL1, SPNS3,
TRPV2, RGPD5, SYT5, ICAM2, SLC36A3, SNAI2, KRTAP13-4, R3HDML, DBH, CRTAM, GOLGA8T, GOLGA8R, GPD1, TMEM87A, HTR4, PCDHAC2, AMER2, ZBED6, CLUL1, ITPKA, APOL3, GPR150, FNDC8, GPBAR1, KCTD19,
RIMKLA, CHRM1, PXT1, GALNT15, TMEM45B, DUOXA1, LRRC38, B4GALT3, SETX, SYCP2L, PLEKHG4, MRRF, PEX5, AKAP10, LOC112694756, ATP8B4, EDN3, CLPSL1, TRIM6, MCF2L2, TAF13, KLHL7, MTCL1, KLHL25, MYO3B,
RPGR, SPINDOC, AKR1D1, C20orf203, ACSS1, SHROOM4, TNFAIP1, ARHGEF15, NELL1, CARD18, TRPM7, HRAS, OLFM2, ARHGAP44, KCND1, BTNL9, KISS1, ORM2, TIPRL, NBEA, TMEM242, MARK2, CDC5L, YEATS2, TAF1D,
SLC9B1, SLC7A6OS, LONP2, HSPH1, SH3GL3, APLP2, STAT2, STX17, BRD4, FIGNL1, FLYWCH1, TJP3, COL7A1, AKAP7, ATL1, ATP7A, GNL2, EXD3, SNX7, TRIM61, SUN1, MALT1, TRMT5, TBC1D2B, ILF3,
PRKG1, AGO1, LINGO2, C16orf96, DNAAF5, MEGF11, SH2B1, TCP11L2, KPTN, PIGBOS1, ZNF430, VSIG10, SSC4D, HAX1, ATP2C2, ZNF695

Decreased expression (157):
CXCR4, LIMS2, RASGRP4, TMEM171, UBXN11, GPHA2, SLC23A1, SLC39A4, ALPK1, NT5C3A, ABHD1, IGFL4, GABRB2, LIN28A, LIG4, SLC46A3, TBX22, ADGRE5, MRPL46, ZNF534, ARL6IP5, FOXO6, THRSP, ZNF324, BRICD5,
NEU1, NUDT5, DDR2, SPX, PLA2G10, EMC1, PSD2, CDNF, GLB1L, C22orf23, RPL32, UNC93A, KLK14, FOXP4, ELFN2, ZNF514, MATCAP2, LRATD1, DISP3, HNRNPA1L3, H4C12, CCDC177, LRRC28, SNCG, GSC,
MYZAP, JSRP1, LMTK1, MAMLD1, CLEC4G, PARVG, CACNA1C, PFKM, CDKL4, PDIA3, ATG9A, ALKAL2, BTBD6, LRRC75B, PLCG2, CITED1, PHB1, SP110, GHRL, ELN, MMP3, CPEB4, EMCN, VWC2L, CCDC196,
WDR83, LRRC58, STK17A, TMED2, RPL36, PSRC1, ZHX1, MVK, CBR3, CDK15, COQ7, CDKN3, TAF6L, PPM1J, GFM1, SMN2, FAM50B, TMEM154, MPPE1, MAPK6, CAV3, INSC, MRFAP1L2, ZCWPW2, AQP4,
SERF2, TPCN1, EML5, HPS5, ZSCAN23, ELF1, MOCOS, EIF2B4, CLPB, LRP1B, ZNF593, UBE2G1, ZIC2, NCALD, MUTYH, RHOBTB2, LGALS8, LY6E, ZNF519, PLPP7, CRYGS, BNIPL, MBIP, CRTAC1, EXOC5,
NUBP1, DCUN1D1, PATZ1, TUSC2, TMEM9, ISCA1, MMADHC, LRP10, ADAM32, BCL7C, CCNL2, SEL1L2, PCDH19, H4C11, TMEM204, C19orf47, RTKN2, TMEM198, TOM1L2, MINDY4, FANCA, WASF2, RNASEK, PPIP5K2, PBX1,
CHRNA9, NAT1, CACNG2, FAT2, MOB3C, WDR19, ZNF443
